Gene list: BRD-K94247332
Species: Homo sapiens
Database: Harmonizome dataset LINCS L1000 CMAP Chemical Perturbation Consensus Signatures
Set type: small molecule perturbation
Association: gene-small molecule associations by differential expression of gene following small molecule perturbation
Measurement: gene expression by L1000 assay

Increased expression (226):
DNAJB12, TBC1D17, R3HDM1, TM9SF2, TRIM26, SRF, KDM4A, NAA50, ZNF142, REEP5, ATG4B, NUP62, PIP5K1C, CLC, HDLBP, EGR3, POF1B, SMG7, WAPL, NCDN, SPR, KCMF1, CDC42BPB, PABPC3, INTS8,
PTPN4, ABCC8, SHROOM2, PRDM2, USP1, PF4, TNIP1, MFN2, BRPF1, TMEM214, DEFA4, COL5A2, CNOT4, TCN1, UBE4B, NEO1, NMNAT2, SNRNP200, IRX5, CCDC88C, CPSF1, SLC7A5, PTPN21, NR1I2, BICRA,
BMP8A, ZDHHC7, ASIC3, IRF2BP1, KCNB1, CLIC3, OR11A1, SBF1, KLHL25, ADAMTS5, PLEKHM2, SGCG, PRG3, CDC25A, TRIM28, FRAT2, MARCHF8, SRPRA, CLSTN2, NPTN, GMDS, HBD, ARSL, KDM5C, FBXL18,
RNF103, JTB, STARD7, SF3B3, CELSR3, FURIN, S100A12, EHMT2, H2BC21, CCPG1, ATP6V1A, NAA60, SNCA, TEAD4, NHLH1, ATG2A, RPL37, ZNF263, OBSL1, APC, REG1B, PHLPP1, BTBD7, HGD, SMC1A,
PIN1P1, DIAPH2, MIA2, SOX13, OMD, DYRK1A, CNNM3, SORL1, SCLY, COL11A1, DEFB126, DNMT3B, MEPE, C5AR1, UQCRB, FGFR4, CLSTN1, ACBD3, RORA, TEX261, ZC3H3, PAIP2B, ENC1, ZNF282, BTF3P11,
INTS1, OLFM4, KIAA0408, FXR2, CDIPT, DNAJB1, PPY, IP6K1, EGR1, FAM3C, LRRC2, ZBED1, ZNF16, HYOU1, ING2, SRRT, OR7A10, OR7A17, PAPOLA, ZNF37BP, XK, RNF123, ATG9A, DCTN1, UBE3A,
SYNE2, MIOS, USP7, JUP, EIF3B, GOSR1, TREM1, REG3A, DUSP9, SPAST, MAML1, EI24, CRY2, TATDN2, ZDHHC3, EEIG1, ATF5, ZNF692, PHF20L1, RBPJ, KLHL18, WAC, LRRC47, NR4A1, CPA1,
F11R, ZNF419, DDX42, IQCE, FCGR3B, SH3GL2, CAMP, GALNT1, SPAG11B, COL2A1, ADGRE1, ING1, WARS1, APOL5, DUOX2, PUS3, CTF1, IMMT, UBAP2, GPR137B, PNLIP, GSK3B, RAB5A, GALNT10, SLC38A7,
YARS1, LMO7, CCNI, ZNF813, NXF3, HSPA1A, PTBP1, EML3, GPRASP3, RAVER2, VGLL4, THSD7A, BAG6, GNB1, NFATC2IP, RBM10, NOL4, IGHMBP2, DHPS, RABGAP1L, CEACAM8, EDIL3, RBM15, AHSP, TRAPPC12,
DNAJC11

Decreased expression (183):
RPL39L, FBN2, LGALS9, HLA-DRA, DPH5, RBX1, DEFA6, UCK2, DDT, POT1, BCL7B, BEX4, TAPT1, HLA-DRB1, PRCP, FN3KRP, SLC27A6, HLA-DPA1, PHC3, RBPJL, USP14, PXMP2, IFIT5, GPR20, STEAP1B,
CLDND1, C1QBP, ACAP1, CETN2, EMID1, PCBD1, ESPN, VIM, MPC2, SIGIRR, CD63, PLAAT4, PLAT, TMEM14A, GNL3L, CD53, PGRMC1, LPAR1, TUSC3, ECHDC3, RYR1, SLPI, NPY6RP, RBM3, PTPRCAP,
FIS1, ADORA2B, MYCBP, ECH1, LSM4, BBOX1, SPARCL1, LAMTOR5, MRAP, DAZAP2, DUSP10, KCNC3, RASL12, MRPL17, UNC5C, CRABP2, CWF19L1, GATC, GLTP, PRPF39, FCGR2B, ENTPD1, IRF9, CNPY3, SLC22A7,
TNR, ZNF669, ZNF154, RGS1, MYOC, DCSTAMP, UBA6, DCHS2, YWHAH, S100A2, SLC22A5, OGFOD3, REL, NIPSNAP2, GNG12, MMP11, ITGAX, MMP26, MELK, GSTT2, ASB13, RAPGEF5, TIMM23, NUP205, PKLR,
ADCY7, CD37, RASGRF1, TMEM230, OR5I1, OSGEPL1, LPXN, BCL2L10, NT5C, NDUFAB1, GLOD4, RPL10, GBA3, ABCG2, OXLD1, IGF2BP3, LAX1, PHB1, CD9, ITM2C, CXCR6, LY6E, PRNP, HSD17B8, PDE6B,
SP100, ARHGDIB, CYTL1, ZNF652, STAB1, ITGA2, SLN, CPEB1, MRPS22, BIRC7, ITGB7, ELP3, SSR3, RHOH, CNIH3, MYBPC1, PRKAG2, LY6D, MAPK9, AGK, PGGHG, PSMB3, SIRAL2, GPR37, SACS,
CNTFR, HAUS7, TRPV6, MGP, UBA3, CYBC1, DLG1, LMAN1L, SCIN, CASP2, DCAF10, FCER2, CD48, TCTN2, CHST11, FCAR, MRPL48, GLIPR1, SFRP1, BANK1, CCR7, PDCD10, PHAF1, PDK1, CXCL14,
EDEM2, UBXN7, RALGPS2, NAALADL1, DUOX1, RNASEH2A, HLA-DRB6, SSR4
